CSKMT
Homo sapiens, CM4AI KOLF21J CRISPRi Gene Perturbation Atlas, Harmonizome

Up-regulated genes (279):
ADAM18, ADAT3, ADM, AKR1C2, ALOX5AP, APOC2, APOO, ARF6, ARHGAP18, ARHGEF2, ARR3, ASCL1, ASTL, BBS5, BIN2, BTN2A2, C1QTNF2, C3AR1, C4orf50, C8orf48, C8orf88, C9orf43, CA6, CA9, CALHM5,
CAPN14, CAPN9, CASP4, CD6, CD8A, CDH24, CDHR5, CDK5RAP2, CDX2, CELF3, CELF6, CEP112, CERK, CERKL, CFAP299, CFAP99, CFHR3, CHN2, CHRDL2, CHRNA1, CHRND, CILK1, CLIC3, CLRN2, CNDP1,
COX4I2, COX6A2, CREB5, CSRP3, CXCR5, CYBB, CYP26C1, DCAF4L1, DCUN1D4, DLK2, DRC5, DSG3, DUSP14, DUSP8, ERICH6B, ESPNL, ETV3L, FAM151A, FAM161B, FAM163A, FAM180B, FAM229A, FAM90A26, FGD2, FGD3,
FGF7, FMO3, FNDC3B, FOSB, FOXN4, FOXS1, GAB1, GALNTL5, GDPD5, GJB1, GLT6D1, GLYATL1B, GNA15, GNG13, GOLGA7B, GPD1, GPR85, GRAP2, GRK1, H2AC4, HAL, HCRT, HEATR9, HLA-DQA1, HRH1,
HS3ST6, HTR1A, HTR2B, ICAM2, IFT80, IGIP, IHH, IL12A, IL18R1, IL21R, ITPKA, KCNJ15, KCNJ4, KCNJ9, KCNK6, KCNN2, KIAA1755, KIF15, KLC2, KLHL1, KLHL20, KLK14, KLK3, KLRF2, KRT17,
LMX1B, LRRC10B, LRRC56, LTF, LURAP1L, LYL1, MAS1, MED12L, METTL16, MGARP, MICA, MLH1, MMP3, MMS22L, MOCOS, MOV10L1, MPL, MRGPRX3, MROH2B, MS4A4E, MSX2, MTA2, MUSK, MYH13, MYMK,
MYOM3, NEK11, NEK4, NHERF4, NIPAL4, NMUR1, NOD2, NOP10, NPBWR1, NPC1L1, NPIPB4, NR1I2, NR1I3, NR4A3, NUP214, NWD2, OAS3, ODC1, OLIG3, OR11G2, OR2A1, OR2V1, OR4D1, OR52E5, OR5K3,
OXT, P2RY2, PAG1, PATE1, PAX7, PCDHA7, PDCD1LG2, PEAR1, PGA5, PHGR1, PHOSPHO1, PLET1, PML, POLR2F, POLR3GL, POT1, PRDM16, PRSS22, PTK7, PTPN22, PTPN9, RAB1B, RAB23, RAB7B, RAMP1,
RASGRP3, RBSN, RFX6, RGS4, RMP24, RNASE6, RNASEH2B, RNF183, RNF222, ROPN1L, RSRC1, RTF2, SAMD7, SCN3A, SDR9C7, SEL1L2, SEMA3G, SEPTIN9, SETD2, SFTPD, SGPP2, SIGLEC7, SKOR1, SLC12A3, SLC25A31,
SLC5A11, SLC6A1, SLC6A13, SLC6A3, SLC7A4, SLFN11, SNAI3, SNRNP200, SPMIP1, SPON1, SSC5D, STKLD1, SVOPL, SYCP1, SYNRG, TBC1D13, TBCCD1, TGIF1, TGM3, TH, TINAG, TLX2, TMEM138, TMEM140, TMEM164,
TMEM212, TMEM215, TMEM86A, TMPRSS6, TMPRSS7, TUBA3D, TXLNA, TXNDC2, UBA7, UPK2, USH1G, USP26, VCPKMT, VPS41, VWA5B2, WDR26, XPNPEP1, ZC2HC1B, ZDHHC1, ZFP92, ZIC3, ZIC5, ZNF135, ZNF263, ZNF280A,
ZNF433, ZNF474, ZNF524, ZNF622
